Organism: Homo sapiens
Source: Enrichr library LINCS L1000 Chem Pert
Set type: genes differentially expressed after treatment with a drug or compound
Resource: https://clue.io/

Up-regulated or higher (38):
- TBC1D31 (TBC1 domain family member 31)
- CCNA2 (cyclin A2)
- DHRS2 (dehydrogenase/reductase 2)
- NR2F6 (nuclear receptor subfamily 2 group F member 6)
- ATP6V0C (ATPase H+ transporting V0 subunit c)
- RMC1 (regulator of MON1-CCZ1)
- OXA1L (OXA1L mitochondrial inner membrane insertase)
- AZI2 (5-azacytidine induced 2)
- COX7A2 (cytochrome c oxidase subunit 7A2)
- DOCK6 (dedicator of cytokinesis 6)
- GAR1 (GAR1 ribonucleoprotein)
- GRM4 (glutamate metabotropic receptor 4)
- CDADC1 (cytidine and dCMP deaminase domain containing 1)
- FOXD2 (forkhead box D2)
- IGHM (immunoglobulin heavy constant mu)
- HTR3A (5-hydroxytryptamine receptor 3A)
- APRT (adenine phosphoribosyltransferase)
- EPS8 (EGFR pathway substrate 8, signaling adaptor)
- MFNG (MFNG O-fucosylpeptide 3-beta-N-acetylglucosaminyltransferase)
- NPHS1 (NPHS1 adhesion molecule, nephrin)
- PTK2B (protein tyrosine kinase 2 beta)
- HSPH1 (heat shock protein family H (Hsp110) member 1)
- ABCC3 (ATP binding cassette subfamily C member 3)
- ITGB3 (integrin subunit beta 3)
- MELK (maternal embryonic leucine zipper kinase)
- CMAS (cytidine monophosphate N-acetylneuraminic acid synthetase)
- AKR7A3 (aldo-keto reductase family 7 member A3)
- GOLGB1 (golgin B1)
- BTN3A3 (butyrophilin subfamily 3 member A3)
- TRIM13 (tripartite motif containing 13)
- ACO2 (aconitase 2)
- PNLIPRP2 (pancreatic lipase related protein 2 (gene/pseudogene))
- CCR3 (C-C motif chemokine receptor 3)
- NPHS2 (NPHS2 stomatin family member, podocin)
- APEH (acylaminoacyl-peptide hydrolase)
- CHIC2 (cysteine rich hydrophobic domain 2)
- HEMK1 (HemK methyltransferase 1, mitochondrial release factors N(5)-glutamine)
- RAE1 (ribonucleic acid export 1)

Down-regulated or lower (77):
ABHD2, AHNAK, AKR1B1, AKR1C3, APMAP, APOOL, ARHGEF4, ARID5B, ARRB2, ATP11A, ATP2B3, ATP2C1, ATXN10, ATXN2L, BZW1, C11orf71, CARMIL1, CCDC59, CCL18, CCR9, CDH6, CEP135, CEP72, CERS4, CHMP1B,
CLDN7, CLN8, CNPY2, COLGALT2, CUL5, DCUN1D4, DHRS7, DKK3, DLEC1, DR1, DYRK1B, EDA2R, EHMT1, EZH2, FAM149B1, GAPDH, GOLGA1, GPR137, H2BC8, HLA-DMA, ITPR1, JPT2, LDAH, LINC01565, LPGAT1,
MPZL1, NPEPL1, NR4A3, NRIP3, OR10J1, PGM5, PKLR, POP4, PRAF2, PRCP, PTPN1, PTPRF, REEP4, RGS2, RPA1, SH3BP5, SMNDC1, SOX11, SYK, TCERG1, TMEM230, TSKU, URI1, WNT7A, WSB2,
XBP1, ZNF768

Gene list: CPC004 HA1E 6H-rosuvastatin calcium-10.0
